Organism: Homo sapiens
Source: Enrichr library HDSigDB Human 2021
Set type: gene signatures collected for Huntington's disease research
Resource: https://www.hdinhd.org/

Genes (153):
ACSL3, ADAM22, ADCY1, ADGRL2, AFTPH, AKT3, ANK1, ANKRD34C, ARHGAP32, ARL6IP5, ASAP2, ATRNL1, BBS7, BEND5, BTBD8, CADPS2, CAMK2G, CAMSAP2, CAMTA1, CCNI, CDH13, CDH18, CDKL2, CDR2, CDS1,
CHGA, CHN1, CITED2, CLGN, CUX2, CYB5R3, DCLK1, DENND1B, DLGAP2, DPP8, DPY19L2, DPY19L2P1, DPY19L2P2, EFR3A, ELAVL4, ENTPD4, ESRRG, EXTL2, FBXL2, FBXO28, FBXW7, FGF14, FGF9, G6PC3, GCC2,
GPD1L, GULP1, HIVEP2, HLF, HOMER1, IFT57, IGSF3, INA, IPCEF1, IREB2, IRS1, ITPR1, KCNJ3, KCNS1, LDB2, LRRC49, LRRN3, LRRTM4, LZTFL1, MAP9, MAPK6, MARF1, MAT2B, MPP1, MTCL1,
MYH10, MYO5A, MYT1L, NARS1, NDUFA6, NEFH, NEFL, NEFM, NGRN, NOVA1, NREP, NUAK1, OLFM1, OPN3, PAK5, PCP4, PCSK1, PEG3, PHYH, PIK3CB, PIP5K1B, PLCB1, PLCB4, PLEKHA6, PPARGC1A,
PRC1, PREP, PRKAR2B, PRPS2, PTPRT, PVALB, R3HDM1, RALYL, RANBP6, RCAN2, REEP5, RGS6, RGS7, RIMS3, RIT2, RNF6, RPH3A, SACM1L, SACS, SATB1, SCN1A, SEPTIN6, SHROOM2, SLC12A5, SLC17A6,
SLC25A12, SMYD2, SNTG1, SOCS5, SSX2IP, STAMBPL1, STAT4, STAU2, STXBP1, SUSD5, SV2C, SYBU, TBC1D30, TDP2, TECPR2, TIAM2, TLN2, TMEM268, TRIM37, TSPAN13, TSPYL1, TSPYL6, TTBK2, VAMP1, VSNL1,
ZBTB11, ZNF280B, ZNF365

Gene list: PVALB Interneuron Gene Module From Human Brain PMID20616000
Study: PMID:20616000
